CPC006 SKM1 6H-BRD-K94325918-10.0
Homo sapiens, Enrichr library LINCS L1000 Chem Pert

Set type: genes differentially expressed after treatment with a drug or compound
Resource: https://clue.io/

Up-regulated or higher (126):
- ABCB6 (ATP binding cassette subfamily B member 6 (LAN blood group))
- ADAM17 (ADAM metallopeptidase domain 17)
- ADH5 (alcohol dehydrogenase 5 (class III), chi polypeptide)
- ADRA2A (adrenoceptor alpha 2A)
- ADSL (adenylosuccinate lyase)
- AGO2 (argonaute RISC catalytic component 2)
- AIRIM (AFG2 interacting ribosome maturation factor)
- ALDOB (aldolase, fructose-bisphosphate B)
- AMZ2 (archaelysin family metallopeptidase 2)
- ANK1 (ankyrin 1)
- ANKRD10 (ankyrin repeat domain 10)
- ANP32A (acidic nuclear phosphoprotein 32 family member A)
- AP2S1 (adaptor related protein complex 2 subunit sigma 1)
- APEH (acylaminoacyl-peptide hydrolase)
- APOC4 (apolipoprotein C4)
- AQP1 (aquaporin 1 (Colton blood group))
- AQP8 (aquaporin 8)
- ARHGAP25 (Rho GTPase activating protein 25)
- ARHGAP28 (Rho GTPase activating protein 28)
- ARHGEF3 (Rho guanine nucleotide exchange factor 3)
- ARID5B (AT-rich interaction domain 5B)
- ASGR2 (asialoglycoprotein receptor 2)
- ASRGL1 (asparaginase and isoaspartyl peptidase 1)
- ATF1 (activating transcription factor 1)
- ATG9A (autophagy related 9A)
- ATP2B1 (ATPase plasma membrane Ca2+ transporting 1)
- ATP6V1E1 (ATPase H+ transporting V1 subunit E1)
- ATXN10 (ataxin 10)
- B3GALT1 (beta-1,3-galactosyltransferase 1)
- BCKDK (branched chain keto acid dehydrogenase kinase)
- BCL10 (BCL10 immune signaling adaptor)
- BCR (BCR activator of RhoGEF and GTPase)
- C11ORF48
- C2CD5 (C2 calcium dependent domain containing 5)
- C5 (complement C5)
- CACNA2D3 (calcium voltage-gated channel auxiliary subunit alpha2delta 3)
- CALM3 (calmodulin 3)
- CASKIN2 (CASK interacting protein 2)
- CASP10 (caspase 10)
- CASP6 (caspase 6)
- CCKAR (cholecystokinin A receptor)
- CCL25 (C-C motif chemokine ligand 25)
- CCNB1 (cyclin B1)
- CDH3 (cadherin 3)
- CDHR1 (cadherin related family member 1)
- CELSR3 (cadherin EGF LAG seven-pass G-type receptor 3)
- CEP72 (centrosomal protein 72)
- CEP76 (centrosomal protein 76)
- CHEK1 (checkpoint kinase 1)
- CLDN7 (claudin 7)
- CLN8 (CLN8 transmembrane ER and ERGIC protein)
- CNTN1 (contactin 1)
- COL8A2 (collagen type VIII alpha 2 chain)
- COPZ1 (coat protein complex I subunit zeta 1)
- COPZ2 (coat protein complex I subunit zeta 2)
- CRBN (cereblon)
- CREB1 (cAMP responsive element binding protein 1)
- CROCC (ciliary rootlet coiled-coil, rootletin)
- CRTAP (cartilage associated protein)
- CTRB2 (chymotrypsinogen B2)
- CYLD (CYLD lysine 63 deubiquitinase)
- DCAF10 (DDB1 and CUL4 associated factor 10)
- DDX18 (DEAD-box helicase 18)
- DDX28 (DEAD-box helicase 28)
- DKFZP434A062 (uncharacterized LOC26102)
- DLEC1 (DLEC1 cilia and flagella associated protein)
- DNAH9 (dynein axonemal heavy chain 9)
- DNTTIP2 (deoxynucleotidyltransferase terminal interacting protein 2)
- DOCK6 (dedicator of cytokinesis 6)
- DR1 (down-regulator of transcription 1)
- DSP (desmoplakin)
- DTL (denticleless E3 ubiquitin protein ligase adapter)
- DUSP6 (dual specificity phosphatase 6)
- EAPP (E2F associated phosphoprotein)
- EHD1 (EH domain containing 1)
- EIF1AX (eukaryotic translation initiation factor 1A X-linked)
- ELK4 (ETS transcription factor ELK4)
- EMC7 (ER membrane protein complex subunit 7)
- ERLIN1 (ER lipid raft associated 1)
- ESR1 (estrogen receptor 1)
- FAM234B (family with sequence similarity 234 member B)
- FBXL12 (F-box and leucine rich repeat protein 12)
- FBXO9 (F-box protein 9)
- FBXW10B (F-box and WD repeat domain containing 10B)
- FDFT1 (farnesyl-diphosphate farnesyltransferase 1)
- FRS3 (fibroblast growth factor receptor substrate 3)
- GDI2 (GDP dissociation inhibitor 2)
- GRID2 (glutamate ionotropic receptor delta type subunit 2)
- HDC (histidine decarboxylase)
- HEATR1 (HEAT repeat containing 1)
- HLF (HLF transcription factor, PAR bZIP family member)
- HNF4G (hepatocyte nuclear factor 4 gamma)
- HNRNPH3 (heterogeneous nuclear ribonucleoprotein H3)
- HOMER2 (homer scaffold protein 2)
- IL13RA1 (interleukin 13 receptor subunit alpha 1)
- INTS3 (integrator complex subunit 3)
- JPT2 (Jupiter microtubule associated homolog 2)
- KIF20A (kinesin family member 20A)
- KIF5C (kinesin family member 5C)
- KIRREL1 (kirre like nephrin family adhesion molecule 1)
- MAP3K7 (mitogen-activated protein kinase kinase kinase 7)
- MNAT1 (MNAT1 component of CDK activating kinase)
- MVB12B (multivesicular body subunit 12B)
- MYO1F (myosin IF)
- NOS3 (nitric oxide synthase 3)
- NPRL2 (NPR2 like, GATOR1 complex subunit)
- OR2B2 (olfactory receptor family 2 subfamily B member 2)
- PAN2 (poly(A) specific ribonuclease subunit PAN2)
- PKP3 (plakophilin 3)
- PTK2B (protein tyrosine kinase 2 beta)
- REEP5 (receptor accessory protein 5)
- RETREG2 (reticulophagy regulator family member 2)
- SLC25A13 (solute carrier family 25 member 13)
- SMC1A (structural maintenance of chromosomes 1A)
- SNCA (synuclein alpha)
- SSBP2 (single stranded DNA binding protein 2)
- STX1A (syntaxin 1A)
- SYNGR3 (synaptogyrin 3)
- TJP1 (tight junction protein 1)
- TRIB3 (tribbles pseudokinase 3)
- TRIM13 (tripartite motif containing 13)
- UBE2C (ubiquitin conjugating enzyme E2 C)
- UBQLN2 (ubiquilin 2)
- XPNPEP2 (X-prolyl aminopeptidase 2)
- ZNF783 (zinc finger protein 783)
- ZNHIT2 (zinc finger HIT-type containing 2)

Down-regulated or lower (82):
- NRG1 (neuregulin 1)
- CTAG2 (cancer/testis antigen 2)
- PRCP (prolylcarboxypeptidase)
- FFAR2 (free fatty acid receptor 2)
- CTNNA1 (catenin alpha 1)
- IL12A (interleukin 12A)
- EHMT1 (euchromatic histone lysine methyltransferase 1)
- C6orf120 (chromosome 6 open reading frame 120)
- LHFPL6 (LHFPL tetraspan subfamily member 6)
- KCNJ12 (potassium inwardly rectifying channel subfamily J member 12)
- NR5A2 (nuclear receptor subfamily 5 group A member 2)
- DDRGK1 (DDRGK domain containing 1)
- UBE3C (ubiquitin protein ligase E3C)
- PTPRF (protein tyrosine phosphatase receptor type F)
- EFNA4 (ephrin A4)
- CCDC59 (coiled-coil domain containing 59)
- DUSP4 (dual specificity phosphatase 4)
- ZNF821 (zinc finger protein 821)
- SCRN1 (secernin 1)
- FASTKD5 (FASTK mitochondrial RNA regulator 5)
- PSMG1 (proteasome assembly chaperone 1)
- PSG3 (pregnancy specific beta-1-glycoprotein 3)
- COX5A (cytochrome c oxidase subunit 5A)
- DPF2 (double PHD fingers 2)
- CAPN1 (calpain 1)
- ELAVL1 (ELAV like RNA binding protein 1)
- AHCYL2 (adenosylhomocysteinase like 2)
- B4GALT7 (beta-1,4-galactosyltransferase 7)
- STX4 (syntaxin 4)
- PRAMEF11 (PRAME family member 11)
- EIF4E (eukaryotic translation initiation factor 4E)
- TGFB1 (transforming growth factor beta 1)
- IFFO1 (intermediate filament family orphan 1)
- KERA (keratocan)
- APC2 (APC regulator of Wnt signaling pathway 2)
- ICAM3 (intercellular adhesion molecule 3)
- CCL5 (C-C motif chemokine ligand 5)
- AKAP9 (A-kinase anchoring protein 9)
- CALCRL (calcitonin receptor like receptor)
- CBFA2T2 (CBFA2/RUNX1 partner transcriptional co-repressor 2)
- KIF17 (kinesin family member 17)
- ACRV1 (acrosomal vesicle protein 1)
- TAF6 (TATA-box binding protein associated factor 6)
- TDRD3 (tudor domain containing 3)
- CEP164 (centrosomal protein 164)
- RMC1 (regulator of MON1-CCZ1)
- GALR3 (galanin receptor 3)
- NALF2 (NALCN channel auxiliary factor 2)
- NPY (neuropeptide Y)
- ADAMTS7 (ADAM metallopeptidase with thrombospondin type 1 motif 7)
- ADCY9 (adenylate cyclase 9)
- PTMA (prothymosin alpha)
- KRT84 (keratin 84)
- DHRS12 (dehydrogenase/reductase 12)
- GPD2 (glycerol-3-phosphate dehydrogenase 2)
- HTRA1 (HtrA serine peptidase 1)
- KCTD12 (potassium channel tetramerization domain containing 12)
- DCAF6 (DDB1 and CUL4 associated factor 6)
- GTF2E2 (general transcription factor IIE subunit 2)
- GATA3 (GATA binding protein 3)
- ADAMTS2 (ADAM metallopeptidase with thrombospondin type 1 motif 2)
- CCNC (cyclin C)
- LHX1 (LIM homeobox 1)
- RNF39 (ring finger protein 39)
- ELF4 (E74 like ETS transcription factor 4)
- CD80 (CD80 molecule)
- PMS2P3 (PMS1 homolog 2, mismatch repair system component pseudogene 3)
- SMNDC1 (survival motor neuron domain containing 1)
- ADAM20 (ADAM metallopeptidase domain 20)
- PIGF (phosphatidylinositol glycan anchor biosynthesis class F)
- C11orf71 (chromosome 11 open reading frame 71)
- CLCNKB (chloride voltage-gated channel Kb)
- FRMPD4 (FERM and PDZ domain containing 4)
- DPY19L2P2 (DPY19L2 pseudogene 2)
- EPB41L1 (erythrocyte membrane protein band 4.1 like 1)
- ANK1 (ankyrin 1)
- PRR16 (proline rich 16)
- FLII (FLII actin remodeling protein)
- TGM2 (transglutaminase 2)
- WNT6 (Wnt family member 6)
- NR4A2 (nuclear receptor subfamily 4 group A member 2)
- ARHGEF10 (Rho guanine nucleotide exchange factor 10)
